Set: CPC006 HA1E 24H-pj 34 hydrochloride-10.0
Species: Homo sapiens
Database: Enrichr library LINCS L1000 Chem Pert
Set type: genes differentially expressed after treatment with a drug or compound
Resource: https://clue.io/

Up-regulated or higher (24):
- ACOX1 (acyl-CoA oxidase 1)
- ALG12 (ALG12 alpha-1,6-mannosyltransferase)
- CDH3 (cadherin 3)
- CDK10 (cyclin dependent kinase 10)
- CHAC1 (ChaC glutathione specific gamma-glutamylcyclotransferase 1)
- CLCNKB (chloride voltage-gated channel Kb)
- CYCS (cytochrome c, somatic)
- CYTH1 (cytohesin 1)
- DCSTAMP (dendrocyte expressed seven transmembrane protein)
- DICER1 (dicer 1, ribonuclease III)
- ECEL1 (endothelin converting enzyme like 1)
- EXT1 (exostosin glycosyltransferase 1)
- IFT22 (intraflagellar transport 22)
- IGHM (immunoglobulin heavy constant mu)
- KCNQ2 (potassium voltage-gated channel subfamily Q member 2)
- MLEC (malectin)
- MPZL1 (myelin protein zero like 1)
- NPAS1 (neuronal PAS domain protein 1)
- PGAM1 (phosphoglycerate mutase 1)
- PIP4K2A (phosphatidylinositol-5-phosphate 4-kinase type 2 alpha)
- PRKX (protein kinase cAMP-dependent X-linked catalytic subunit)
- TCP10L (t-complex 10 like)
- TG (thyroglobulin)
- WASHC3 (WASH complex subunit 3)

Down-regulated or lower (18):
ABCE1, ACSBG1, ADCY2, AQP1, ARHGAP25, ATP11A, ATXN7L1, BCLAF1, CCDC186, CCL17, CLDN7, CROCC, FAM53B, HLA-DOA, MNAT1, PLXND1, RINT1, YJU2
